Gene list: etiocholanolone-2204
Species: Homo sapiens
Database: Harmonizome dataset CMAP Signatures of Differentially Expressed Genes for Small Molecules
Set type: small molecule perturbation
Association: gene-small molecule associations by differential expression of gene following small molecule perturbation
Measurement: gene expression by microarray

Increased expression (99):
ABCA1, ACVR1B, ACVRL1, ARK2N, ATP10A, ATP2B4, B9D1, BCAS1, BIN1, BMP7, BTN3A1, C5, CCR5, CD84, CEACAM21, CEACAM3, CHST8, CNPPD1, COLEC10, COPZ2, CTIF, DCAF15, DUSP7, EDRF1, EEF2KMT,
EHD3, FAM86C1P, GNB1L, GNRH1, GTF2A1, H4C5, HSF1, IDH3G, IFIT2, IFIT5, IGLJ3, KLF3, KLRA1P, KRT81, LEF1, LMF2, MBNL3, MBP, MEF2C, MSC, MT1G, MTARC1, MTCL2, MUC1, MYOF,
NABP1, NF2, NOL10, NPEPL1, NPY6RP, OLFML2B, PAIP2B, PCSK1N, PCSK6, PDGFRL, PGGHG, PIAS2, PKD2L2, PLAA, PLD3, PRKAR1B, PRPF18, PTPRN2, RAB40AL, RAPGEFL1, RND1, SDS, SGK2, SLAMF7, SLC12A4,
SLC17A7, SLCO2A1, SMG7, SNCA, SORBS3, SPTLC2, SV2B, TCN1, TEX15, TLN2, TMEM140, TMEM63A, TMOD3, TSC22D2, TYRO3, UBE2I, UGT2B15, USP46, VEGFB, WRAP53, XIST, ZFYVE9, ZNF154, ZNF609

Decreased expression (99):
- RNPEPL1 (arginyl aminopeptidase like 1)
- ITGA10 (integrin subunit alpha 10)
- CRELD1 (CRELD disulfide isomerase 1)
- ITGB7 (integrin subunit beta 7)
- TRIM25 (tripartite motif containing 25)
- CD82 (CD82 molecule)
- IDI2-AS1 (IDI2 antisense RNA 1)
- XDH (xanthine dehydrogenase)
- ABCF3 (ATP binding cassette subfamily F member 3)
- TUBG2 (tubulin gamma 2)
- HCAR3 (hydroxycarboxylic acid receptor 3)
- AGPAT4 (1-acylglycerol-3-phosphate O-acyltransferase 4)
- TGFBR3 (transforming growth factor beta receptor 3)
- LRRC20 (leucine rich repeat containing 20)
- SPATA1 (spermatogenesis associated 1)
- H2AC17 (H2A clustered histone 17)
- CCDC69 (coiled-coil domain containing 69)
- ZMAT3 (zinc finger matrin-type 3)
- PCDHGB5 (protocadherin gamma subfamily B, 5)
- BAP1 (BRCA1 associated deubiquitinase 1)
- ERN2 (endoplasmic reticulum to nucleus signaling 2)
- H2AC13 (H2A clustered histone 13)
- VPS33A (VPS33A core subunit of CORVET and HOPS complexes)
- FOSB (FosB proto-oncogene, AP-1 transcription factor subunit)
- PLP1 (proteolipid protein 1)
- RAB11FIP5 (RAB11 family interacting protein 5)
- TSC22D4 (TSC22 domain family member 4)
- PTPRS (protein tyrosine phosphatase receptor type S)
- PRKCZ (protein kinase C zeta)
- GPRIN2 (G protein regulated inducer of neurite outgrowth 2)
- TSPYL2 (TSPY like 2)
- NHEJ1 (non-homologous end joining factor 1)
- MEGF8 (multiple EGF like domains 8)
- MICALL2 (MICAL like 2)
- ZNF668 (zinc finger protein 668)
- SLC12A8 (solute carrier family 12 member 8)
- EPX (eosinophil peroxidase)
- UCN (urocortin)
- VPS50 (VPS50 subunit of EARP/GARPII complex)
- PODNL1 (podocan like 1)
- FSTL3 (follistatin like 3)
- AIPL1 (AIP like 1 HSP90 co-chaperone)
- RHBDF1 (rhomboid 5 homolog 1)
- STEEP1 (STING1 ER exit protein 1)
- BIK (BCL2 interacting killer)
- TAS2R10 (taste 2 receptor member 10)
- UBE2NL (ubiquitin conjugating enzyme E2 N like (gene/pseudogene))
- RNASE3 (ribonuclease A family member 3)
- MED15 (mediator complex subunit 15)
- CDO1 (cysteine dioxygenase type 1)
- H2BC10 (H2B clustered histone 10)
- CAND2 (cullin associated and neddylation dissociated 2 (putative))
- IQCC (IQ motif containing C)
- PLCD1 (phospholipase C delta 1)
- CPSF7 (cleavage and polyadenylation specific factor 7)
- ASH1L (ASH1 like histone lysine methyltransferase)
- MYBPH (myosin binding protein H)
- TUBA4B (tubulin alpha 4b)
- KCNS1 (potassium voltage-gated channel modifier subfamily S member 1)
- RRAGB (Ras related GTP binding B)
- LZTS3 (leucine zipper tumor suppressor family member 3)
- VSIG10 (V-set and immunoglobulin domain containing 10)
- SLC5A5 (solute carrier family 5 member 5)
- ZFHX2 (zinc finger homeobox 2)
- RFPL3 (ret finger protein like 3)
- MCPH1 (microcephalin 1)
- SEC14L5 (SEC14 like lipid binding 5)
- COQ6 (coenzyme Q6, monooxygenase)
- TBC1D19 (TBC1 domain family member 19)
- NCS1 (neuronal calcium sensor 1)
- ZNF254 (zinc finger protein 254)
- RAD51B (RAD51 paralog B)
- GJA1 (gap junction protein alpha 1)
- ATG2B (autophagy related 2B)
- CORT (cortistatin)
- LTBP2 (latent transforming growth factor beta binding protein 2)
- GLCE (glucuronic acid epimerase)
- MST1 (macrophage stimulating 1)
- GPR27 (G protein-coupled receptor 27)
- ERCC2 (ERCC excision repair 2, TFIIH core complex helicase subunit)
- SMU1 (SMU1 DNA replication regulator and spliceosomal factor)
- MTMR12 (myotubularin related protein 12)
- IFT81 (intraflagellar transport 81)
- BPI (bactericidal permeability increasing protein)
- RAB17 (RAB17, member RAS oncogene family)
- HYAL2 (hyaluronidase 2)
- A2M (alpha-2-macroglobulin)
- ZNF222 (zinc finger protein 222)
- STARD5 (StAR related lipid transfer domain containing 5)
- CPTP (ceramide-1-phosphate transfer protein)
- LIMS2 (LIM zinc finger domain containing 2)
- TPM3 (tropomyosin 3)
- LRFN4 (leucine rich repeat and fibronectin type III domain containing 4)
- PFN2 (profilin 2)
- RAB3A (RAB3A, member RAS oncogene family)
- CEP41 (centrosomal protein 41)
- IFNA14 (interferon alpha 14)
- C1QTNF3 (C1q and TNF related 3)
- LINC03124 (long independently transcribed non-coding RNA 3124)
